Gene list: CRCGN008_HEPG2_24H:M08
Species: Homo sapiens
Database: Harmonizome dataset Carcinogenome Chemical Perturbation Carcinogenicity Signatures
Description: barium chloride dihydrate 20.2 um perturbation at 24 h in HEPG2 (Carcinogenome)
Set type: small molecule perturbation
Association: gene-small molecule perturbation associations by differential expression of gene following small molecule perturbation
Measurement: gene expression by L1000 assay

Increased expression (95):
CCNF JADE2 MAMLD1 HLA-DMA E2F2 UBQLN2 P4HTM PTPN6 CBR3 IKZF1 EGF BIRC2 GPER1 KDM5A HEBP1 CHN1 SIRT3 NPDC1 SLC75A1 CCDC85B DYRK3 SFTPB DDX42 GRPR LGALS14
KIF20A WDTC1 CYB5R5 SLC6A13 HMHB1 NFATC4 PRKCE DPF1 FPGS PACSIN3 GEMIN7 EVL ZNF236 FAM50B H1-3 MAP3K3 PTCD2 DMTF1 CCDC198 PON3 NXPH4 CPNE2 RGS14 RAB21 ACR
RPAIN PALB2 LUZP4 WDR11 KDM5C EEF2KMT SMAD2 SMURF2 ACSM1 RBFA HTR1B TTPA ANO10 PDYN ERCC4 PRODH MAP3K19 HSD17B8 NOD1 MIMS2 TEC TTC21B FGB MAPKAPK5 DHRS1
OSGEPL1 OR1F1 PRRG3 GPX4 IL22 PPM1A DELE1 LRRC23 SLC17A2 DNAI7 DDN CEACAM4 SSX1 SNAI1 RAG2 C8A CD22 CRYGB IL9R ZNF862

Decreased expression (48):
ADI1, LDHD, MAPK13, TUBB6, ZNF586, CD320, CCNB2, CASP7, PPP2R3C, NRIP1, GNAS, ALDH1A1, SLC7A5, NGRN, PKIG, ANKRD10, ERBB2, ZMIZ1, CRK, RRP12, SNX11, CASP3, SUPV3L1, PDHX, NAT10,
EHF, PSRC1, MRM3, CHIC2, RFK, TRIM16, DDX3Y, PRRG4, HSPA8, RALA, ACAA1, LYPD3, ADORA2B, ALDH7A1, LOC128966597, ZWILCH, TMEM51, COTL1, ANKS1A, PARP12, CAVIN2, STOM, RIPPLY2-CYB5R4
